Genes Up-Regulated In Vehicle Treated PBMCs From Friedreich Ataxia Patients Vs Controls GSE30933
Mus musculus, Enrichr library HDSigDB Mouse 2021

Study: GSE30933
Set type: gene signatures collected for Huntington's disease research
Resource: https://www.hdinhd.org/

Genes (908):
Comt Osbpl1a Msrb2 Ppox Vkorc1 Dok3 Slc68a1 Plcd1 Trim65 Tmem141 Tax1bp3 Has3 Rnf25 Rps19bp1 Capns1 Card9 Nagk Aamdc Tollip Folr2 Stmn3 Dab2 Npepl1 Tmem9 Tubgcp6
Dgcr6 Tor1b Tmem255b Nadsyn1 Slc38a7 Arrb1 Il10 Igfbp4 Slc2a9 Tmem143 Nxf1 Entpd6 Clec12a Acsf2 Nkiras2 Efemp2 Tmc8 B3galt4 Cideb Gstp1 Tmem134 Rasgef1a Marchf1 Cog5 Ssh3
Coro7 Celf6 Cacna2d4 Nmral1 Slc25a37 Trerf1 Lgals9 Cyp2s1 Il10ra Tpm2 Atg16l2 Emp3 Sgsm3 Cdkal1 Spsb3 Gchfr Tnfsf13 Tymp Triobp Cog4 Pex11g Tmem259 Whr1 Myef2l Slc18b1
Gdpd5 Slc38a10 Gtpbp2 B4galt7 Slc15a3 Cenpt Atp6v0d1 Nsmce1 Tpd52l2 Gmpr Ercc1 Sil1 Hs3st2 Pacs2 Uts2 Rgs12 Gas6 Abr Eif5a Eef1akmt3 Gbgt1 Lgals2 Prss36 Bcat2 Bmp2k
Map3k3 Hgs Marco Cdc42ep4 Chn2 Cd151 Rasal1 Pax8 Klf6 Afg3l2 Plekhb2 Hdac11 Aldh3b1 Ap2a2 Eva1b Slc35a4 Cyfip1 Atp6ap1 Snx20 Tbc1d2b Sft2d3 Itsn1 Clec3b Id2 H2aj
Hk3 Pdgfb Inppl1 Bscl2 Rbms1 Dhrs7b Grn Cln3 Faap100 Dmrt3 Haghl Ccdc112 Slc8b1 Msr1 Atp13a1 Mvb12a Pheta1 Abcc10 Cybc1 Plbd2 Rnf139 Rin1 Bcs1l Idua Lilra5
Glb1 Tlr6 Ms4a4a Rnf166 Miip Tnfrsf1b Pcbd1 Farp1 Jup Rassf7 Trmt1 Yif1b Atp13a2 Camk1d Pak1 Cln6 Ddrgk1 Stk25 Acp5 Cdk5rap3 Cimap1b Slc67a1 Psrc1 Tyk2 Arsb
Clcn7 Arpc4 Anpep Lrch4 Spag7 Tmem268 Glra1 Spata20 Ctnnbip1 Lamtor4 Fam89b Ncf4 Gnrh1 Ovca2 Slc61a1 Ccdc172 Gabbr1 Apobr Vps28 Entpd1 Coro1b Cpq Cmc1 Mettl27 Ptrh1
Scnm1 Mrpl55 Csad Cog1 Spatc1l Tom1 Tlr5 Slc2a8 Dpm2 Def8 Mxd4 Snx6 Gstm4 Ampd3 Dpp7 Ddx41 Evi5l Rab24 Oplah Elmo3 Abcd1 Frs3 Snx24 Adora3 Pacsin1
Lgals1 Ergic3 Osgin1 Shfl Sema4a Dedd Fam234a Ndufs7 Rras Pnkd Wdr91 Cacna2d3 Fam174c Hacl2 Hmgcl Aplp2 Siglecl2 Spns1 Hectd3 Pycard Pfkfb4 Sco2 Ift122 Sh3tc1 Ap2b1
Slc52a2 Ttyh2 Emp1 Arl2 G6pc3 Ahnak Slc25a19 Crybb1 Galt Sorbs3 Clmn Igflr1 Atp6v0c Abcf3 Man2c1 Mvb12b Nod2 Dmap1 Colgalt1 Man1b1 Anapc11 Myo1f Ccdc9b Ripor1 Kcnk6
Rnase1 Pkd2l1 Fam50a Tcirg1 Kcnmb1 Pxdc1 Vps16 Nadk Pik3r5 Lep Cuedc1 Smad6 Ap2m1 Ephb2 Actr1a Arhgef40 Lamb2 Cd300c Dpep3 Naprt Loxl3 Pnpla7 Rgl2 Snx11 Snx8
Acads Hcst Gmppa Arsa Flad1 Capn3 Tceal9 Lrrc25 Zbtb48 Nisch Smox Ubtd1 Cox15 Lrrc3 Clta Nrep Marchf2 Slc27a3 Tubb6 Suox Nubp2 Ighmbp2 Cdk2ap2 Gsn Rufy4
Tmem120a Gpbar1 Tcf25 Idh3g Tmem37 Rps6kc1 Trmu Arhgap30 Lats2 Tmub2 Slc35a2 Tedc1 Calml4 Rhog Mir22hg Septin4 Brat1 Slc11a2 Macroh2a2 Rogdi Spg7 Adap2 Col6a2 Wnt10b Antkmt
Tnfaip2 Slc12a9 Axl Kcnj5 Osbpl7 Ctsd Tpcn2 Wdr86 Slc25a1 Fibp Ccdc107 Rrbp1 Cat Nudt14 Tnk2 Ptcd1 Cygb Sipa1 Rbp1 Trim3 Plxna3 Pop5 Mlph Gnai2 Alad
Helb Scamp2 Gas2l3 Nol12 Nsmce2 Strada Tdrd9 Taf13 Acadvl Tmem175 Pigq Nme3 Dennd1c Dgat1 Rab3il1 Tnfrsf21 Wdr81 Bcap31 Ctsl Hrh1 Hyi Slc35f6 C1qtnf6 Plagl1 Baiap2
Pyroxd2 Kctd15 Pitpna Myo1g Tpcn1 Ltc4s Vps18 Slc23a2 Mgat1 Cyth4 Scin Gle1 Mrpl28 Kcnma1 Sds Ninj2 Gba2 Sgpl1 Metrnl Cfp Scarf1 Vmp1 Dok2 Mcoln1 Eef1d
Rhpn1 Tyrobp Itga5 Tlr4 Dennd6b Rnpep Slc26a11 Kifc2 Adam15 Ptms Dpm3 Alox5 Gab2 Tsc22d3 Them6 Ccdc106 Piezo1 Scarb1 Ttc21a Wdfy2 Phactr1 Hesx1 Cd86 Camk1 Tnfrsf1a
Asgr2 Cysltr1 Brms1 Med8 Katnb1 Mpp1 Tspo Alg3 Dynlrb1 Nme8 Cxcl12 Nploc4 Tbc1d9b Zp3 Slc29a3 Nlrx1 P2rx1 Noxa1 Cenpx Itgb5 Dagla Trip10 Por Krtcap2 Pex10
Timm17b Mad1l1 Hagh Nudt16 Faah Adck5 Ano5 Dnajb12 Cd4 Ubl7 Sult1a1 Ctnna1 Ltk Gga1 Myo1a Cfap46 Stac3 Yif1a Ogfrl1 Ascc2 Card19 Nlrp3 Irf2bp2 Gale Ap5s1
Ehd4 Comtd1 Eif4e2 Myo9b Hs1bp3 Uros Cldn7 Nfkbid Tspan32 Ada Arfgap1 Snhg11 Gaa Bmf Fam13a Manba Ppm1m Plekho2 Zdhhc7 Bap1 Fpgs Jaml Lair1 Anapc7 Arhgef11
Fntb Acot1 Capg Dhrs9 Maf U2af1l4 Sdsl Hadha Adhfe1 Slc33a2 Tagln Tex264 Apba3 Rnf123 Cystm1 Pidd1 Gab3 Btn2a2 Hexb Top3b Tcn2 Gnptg Ltbp4 Ttc23 Fes
Vav2 Scamp3 Cd9 Vps52 Homer3 Cldnd2 Tmem80 Abcc5 P4ha2 Pecam1 Arfgap2 Txnrd2 Echdc3 Serpinf1 Hmg20b Nomo1 Rnh1 Avpi1 Klhl22 C5ar1 Parvg Sharpin Kat2a Vrk3 Slc17a9
Fzd2 Nagpa Tmem86a Ttc38 Tfeb Rnase4 Prex2 Rnasek Tfpt Impdh1 Tmem205 Slc7a8 Tmem160 Hps3 Bcl2l15 Ces4a Eno3 Ppdpf Rcn3 Iqgap2 Lztr1 Ercc2 Mras Arhgap27 Tent5a
Slc47a1 Pin1rt1 Pik3r6 Cyb5r3 Arhgap4 Chst13 Exoc3 Fah Trpm4 Fig4 Lman2 Tubb3 Tspan10 Adcy4 Tango2 Slc6a6 Uqcrc1 Tm2d3 Aldh16a1 Galk1 Mapk13 Rtl8a Aspscr1 Nrbp2 Amt
Mkks Cd84 Asah1 Gnpda1 Trip6 Stard8 Vat1 Atg7 P2rx4 Sh3bp5l Rapgef1 Atox1 Rilp Id3 Nubp1 Pepd Cpsf1 Copg1 Accs Cstf3 Slx1b Pld3 P2ry6 Mpv17l2 Arhgap33
Tspan4 Sigirr Akr1a1 Tmem234 Lrrc28 Lrsam1 Rps6ka2 Ssc4d Apbb3 Pigp Timp1 Ciita Tns1 Creg1 Khsrp Calcoco1 Aph1b Slc43a2 Alg13 Ccs Piwil2 Spint2 Myo7a Tst Cfd
Daglb Slc27a1 Gsdmd M1ap Lzts2 Bckdk Rab4b Kcnj16 Slc46a1 Ninj1 Araf Olig1 Pla2g15 Mical1 Snx33 Bag6 Fxyd6 Slc25a34 Csf3r Pold4 Nrros Ripk3 Lpar6 Lmna Trim47
Neu1 Plp2 Pomt1 Ifi30 Plec Paqr4 Amdhd2 Rnase6 Lyl1 Ankzf1 Bricd5 Strn4 Pmp22 Prkcd Arhgap10 Gpx1 Wipi1 Pold3 Clip2 Nvl Sgsh Dhx58 Aoc1l1 Nid1 Nudt16l1
Cd33 Pemt Tbc1d2 Rmnd5b Man2b1 Tmem115 Taok2 Dhdh Ech1 Gpr35 Idh2 Cmip Ier5l Ctsa Stk11ip Trabd Vac14 Eif2ak1 Sfxn3 Shb S100a13 Tubg2 Pstpip1 Gpr162 Mamdc4
Slc48a1 Cd300a Mybpc3 Dcxr Ankhd1 Elf4 Osbpl5 Ctns Prlr Hsd17b14 Shkbp1 Trim26 Gas7 Ubxn6 Plod1 Arid3a Agap3 Crat Camkk2 Tesc Fcgrt Naglu Lgmn Dpep2 Tepsin
Clptm1 Tmem94 Zgpat Pnma3 Stk36 Sort1 Tmlhe Serpinf2 Pfkl Pdgfrl Cdh23 Uck1 Slc37a2 Spata22 Gpr141 P3h1 Tcp11l1 Sox13 Pilrb2 Cavin3 Sertad1 Setdb1 Inf2 Vps26b Cinp
Josd2 Pigg Trem2 Phkg2 Susd1 Lamtor1 Zfpl1 Agpat2 Abhd4 Cyba Nfatc2ip Wdr13 Gngt2 Nrp1 Arhgef2 Lrpap1 Tk2 Tarbp2 Cbr1 Clec11a Tbc1d5 Iffo1 Tmem219 Phykpl Pkib
Map3k6 Epdr1 Ano10 Hmox1 Ypel3 Pmfbp1 Adamtsl4 Ddo Atp6v0b Med25 Selenoo Atp6v0a1 Ptprj Flcn Zdhhc12 Vash1 Zbtb46 Tesk1 Dag1 Slc26a6 Snapc2 Ddah2 Hps1 Unc13b Abhd11
Mapk12 Fdxr Drc10 Rb1 Crtap Kmt5c St6galnac2 Gps2 Sting1 Glmp Edem2 Sptlc1 Orai3 Hgh1 Atp6v1f Gde1 Mrpl41 Psenen Rxra Best1 Ecm1 Taf10 Slc22a16 Rps6kb2 Tpra1
Zfyve19 Plcb2 Zyx Cd99l2 Fam193b Uckl1 Trim14 Ogdh Arap1 Renbp Reep4 Nat8f6 Stard5 Clcn6 Syne4 Eepd1 Cox8a Nupr1 Zmynd10 Ephx1 Ly86 Mgll Rassf4 Cryl1 Ang6
Pigt Mbd6 Emilin2 Slc37a4 Uba7 Mob3a Smarcd3 Ift43
